BRD-U51024685_HG-6-64-01_HS578T_3_h_3.33_um
Homo sapiens, Harmonizome dataset LINCS L1000 CMAP Signatures of Differentially Expressed Genes for Small Molecules

Set type: small molecule perturbation
Association: gene-small molecule associations by differential expression of gene following small molecule perturbation
Measurement: gene expression by L1000 assay

Increased expression (40):
- 1060P11.3
- ALOX5 (arachidonate 5-lipoxygenase)
- ASNS (asparagine synthetase (glutamine-hydrolyzing))
- ATF4 (activating transcription factor 4)
- CAV1 (caveolin 1)
- CD52 (CD52 molecule)
- CERS6 (ceramide synthase 6)
- CHAC1 (ChaC glutathione specific gamma-glutamylcyclotransferase 1)
- CIAO3 (cytosolic iron-sulfur assembly component 3)
- CXCL13 (C-X-C motif chemokine ligand 13)
- DAPK1 (death associated protein kinase 1)
- DDIT4 (DNA damage inducible transcript 4)
- DPT (dermatopontin)
- DYRK3 (dual specificity tyrosine phosphorylation regulated kinase 3)
- EFEMP1 (EGF-like fibulin extracellular matrix protein 1)
- FBN1 (fibrillin 1)
- FGFR2 (fibroblast growth factor receptor 2)
- FHL1 (four and a half LIM domains 1)
- GREM1 (gremlin 1, DAN family BMP antagonist)
- HERPUD1 (homocysteine inducible ER protein with ubiquitin like domain 1)
- HLA-DQA1 (major histocompatibility complex, class II, DQ alpha 1)
- ID2 (inhibitor of DNA binding 2)
- IGHD (immunoglobulin heavy constant delta)
- IGL (immunoglobulin lambda locus)
- IMPA2 (inositol monophosphatase 2)
- LOX (lysyl oxidase)
- NIBAN1 (niban apoptosis regulator 1)
- PEG10 (paternally expressed 10)
- PLCB3 (phospholipase C beta 3)
- PPP2R5A (protein phosphatase 2 regulatory subunit B'alpha)
- PRKCB (protein kinase C beta)
- PSAT1 (phosphoserine aminotransferase 1)
- RAB2A (RAB2A, member RAS oncogene family)
- RGS2 (regulator of G protein signaling 2)
- SERPINE2 (serpin family E member 2)
- SOX4 (SRY-box transcription factor 4)
- TOB1 (transducer of ERBB2, 1)
- TSC22D3 (TSC22 domain family member 3)
- VAPB (VAMP associated protein B and C)
- VEGFA (vascular endothelial growth factor A)

Decreased expression (61):
ADRB2 AKAP12 AQP3 ARHGDIB AZGP1 BEX1 CCN1 CCND1 COLEC12 CXCL8 DACH1 DUSP6 EDN1 EGR3 ENC1 FOSB FOSL1 GRIA2 HBB HMGA2 ID4 IER3 JUN KRT5 LAMA3
LAMP5 MAFF MAP7 MGP MSMB MYBL1 MYC NEBL NEFL NGRN NPTX2 NTRK2 PHLDA1 PHLDA2 PLIN2 RGS4 SERPINB2 SFN SFRP1 SLC27A2 SLC39A8 SLC6A14 SMURF2 SNAP25 SOX9
SPP1 SPRY2 SYT1 TARP TF TFF1 TGFA TGM4 TLR4 TM4SF1 TNC
